Organism: Homo sapiens
Source: Harmonizome dataset LINCS L1000 CMAP Signatures of Differentially Expressed Genes for Small Molecules
Set type: small molecule perturbation
Association: gene-small molecule associations by differential expression of gene following small molecule perturbation
Measurement: gene expression by L1000 assay

Increased expression (27):
TACSTD2 NRCAM HMOX1 DUSP6 CXCL2 ICAM1 DHRS2 CXCL8 CHI3L2 CXCL3 NEAT1 TRH HERPUD1 CDH2 MUC5B TNIP1 MAPKAPK5 GATA3 CCND2 CHST2 S100A8 EZR INSIG1 IL6 NCAM1
TMEM158 MAP7

Decreased expression (14):
- 1060P11.3
- CDH11 (cadherin 11)
- PLEKHA5 (pleckstrin homology domain containing A5)
- TWIST1 (twist family bHLH transcription factor 1)
- FGFR2 (fibroblast growth factor receptor 2)
- DCLK1 (doublecortin like kinase 1)
- SERPINF1 (serpin family F member 1)
- CASP7 (caspase 7)
- ADIRF (adipogenesis regulatory factor)
- TFAP2B (transcription factor AP-2 beta)
- NREP (neuronal regeneration related protein)
- PBX3 (PBX homeobox 3)
- GPC4 (glypican 4)
- SOCS2 (suppressor of cytokine signaling 2)

Set: BRD-K99311057_-666_HA1E_6.0_h_10.0_um
